Organism: Homo sapiens
Source: Enrichr library LINCS L1000 Chem Pert
Set type: genes differentially expressed after treatment with a drug or compound
Resource: https://clue.io/

Up-regulated or higher (21):
- AAMDC (adipogenesis associated Mth938 domain containing)
- ALG8 (ALG8 alpha-1,3-glucosyltransferase)
- ASGR1 (asialoglycoprotein receptor 1)
- ASS1 (argininosuccinate synthase 1)
- ATP2C1 (ATPase secretory pathway Ca2+ transporting 1)
- BBLN (bublin coiled coil protein)
- C5 (complement C5)
- CCND1 (cyclin D1)
- CNMD (chondromodulin)
- CROCC (ciliary rootlet coiled-coil, rootletin)
- DTX3 (deltex E3 ubiquitin ligase 3)
- E2F2 (E2F transcription factor 2)
- EIF4EBP1 (eukaryotic translation initiation factor 4E binding protein 1)
- FBN1 (fibrillin 1)
- HUS1 (HUS1 checkpoint clamp component)
- INVS (inversin)
- ITPKA (inositol-trisphosphate 3-kinase A)
- PPP1R17 (protein phosphatase 1 regulatory subunit 17)
- RNF34 (ring finger protein 34)
- THAP11 (THAP domain containing 11)
- TUBB6 (tubulin beta 6 class V)

Down-regulated or lower (41):
- ADO (2-aminoethanethiol dioxygenase)
- AKIRIN2-AS1
- ARSD (arylsulfatase D)
- ATF4 (activating transcription factor 4)
- AURKA (aurora kinase A)
- BAD (BCL2 associated agonist of cell death)
- BLMH (bleomycin hydrolase)
- CCR9 (C-C motif chemokine receptor 9)
- CLEC4A (C-type lectin domain family 4 member A)
- COPZ2 (coat protein complex I subunit zeta 2)
- DCAF8 (DDB1 and CUL4 associated factor 8)
- DENR (density regulated re-initiation and release factor)
- EDRF1 (erythroid differentiation regulatory factor 1)
- GOLGA2 (golgin A2)
- GPRASP3 (G protein-coupled receptor associated sorting protein family member 3)
- HADHA (hydroxyacyl-CoA dehydrogenase trifunctional multienzyme complex subunit alpha)
- HIF3A (hypoxia inducible factor 3 subunit alpha)
- IDH2 (isocitrate dehydrogenase (NADP(+)) 2)
- ITGB5 (integrin subunit beta 5)
- JMJD7 (jumonji domain containing 7)
- NPHS2 (NPHS2 stomatin family member, podocin)
- POLR1HASP (POLR1H antisense, pseudogene)
- POP4 (POP4 ribonuclease P/MRP subunit)
- RAD50 (RAD50 double strand break repair protein)
- SHC1 (SHC adaptor protein 1)
- ZNF783 (zinc finger protein 783)
- ZNF79 (zinc finger protein 79)
- ZNF839 (zinc finger protein 839)
- ZNF84 (zinc finger protein 84)
- ZNF93 (zinc finger protein 93)
- ZNHIT1 (zinc finger HIT-type containing 1)
- ZNHIT2 (zinc finger HIT-type containing 2)
- ZNHIT6 (zinc finger HIT-type containing 6)
- ZNRF4 (zinc and ring finger 4)
- ZP2 (zona pellucida glycoprotein 2)
- ZPBP (zona pellucida binding protein)
- ZRSR2 (zinc finger CCCH-type, RNA binding motif and serine/arginine rich 2)
- ZSCAN12 (zinc finger and SCAN domain containing 12)
- ZSCAN16 (zinc finger and SCAN domain containing 16)
- ZYX (zyxin)
- ZZEF1 (zinc finger ZZ-type and EF-hand domain containing 1)

Set: CPC012 SKB 24H-stock3s-32439-10.0
